# Genes Down-Regulated In Expression In Drosophila S1 Line Encoding Toxic Repeat-Containing dsRNA GSE42910

Organism: Homo sapiens
Source: Enrichr library HDSigDB Human 2021
Set type: gene signatures collected for Huntington's disease research
Resource: https://www.hdinhd.org/

Genes (122):
LYZL4, LDHAL6A, TMLHE, SLC24A4, HIGD1C, NUP210L, IMPA2, SMARCE1, NTAQ1, MEF2C, HSP90B1, AGPAT3, LDHC, INTS12, CYP3A5, ITGA4, GRIK2, PRDX6, AURKC, KDSR, MYO1C, FRMPD4, LYZL1, LDHAL6B, TADA2A,
RNF128, PGLYRP1, C4A, CCNA1, RASL10B, RNF133, TBXAS1, KLHL17, HIGD1B, SLC2A3, SPDEF, RASL10A, NINJ1, APMAP, ITGA9, NUP210, UQCRH, DUT, C5, AGPAT4, JAGN1, SERHL2, HSDL1, OPLAH, HEATR1,
RNF149, UQCRHL, LALBA, UROS, GLB1L, ADCK5, RNF130, PGLYRP3, CTDSP1, ENGASE, FASN, RNF148, LDHA, MEF2D, ACYP2, MYO1H, NUBPL, PCK2, ASRGL1, PGLYRP2, KCNJ2, CHTF18, C2CD3, LDHB, PRIM2,
SLC2A14, GRIK1, ALDH1L2, ALDH1L1, MTHFR, PCK1, MAD2L1, CCNA2, USE1, LYZL2, CTDSPL, HIGD1A, C4B_2, HELQ, MAP3K13, MOV10, CD109, PGGHG, MPV17L2, CPB1, ZFAND5, BBOX1, RIOX2, NDC80, SLC2A1,
NDOR1, RNF150, CYP3A43, SERHL, ACP7, CTDSP2, PIGA, CYB5R4, CASZ1, PARK7, MEF2A, CROT, RIOX1, C4B, SLC26A11, FAM135A, RGN, HSP90B2P, PGLYRP4, FAM135B, HPGD, GLB1

Study: GSE42910
